Gene list: BRD-K92093830_-666_A375_6.0_h_10.0_um
Species: Homo sapiens
Database: Harmonizome dataset LINCS L1000 CMAP Signatures of Differentially Expressed Genes for Small Molecules
Set type: small molecule perturbation
Association: gene-small molecule associations by differential expression of gene following small molecule perturbation
Measurement: gene expression by L1000 assay

Increased expression (110):
- TXNIP (thioredoxin interacting protein)
- ACKR3 (atypical chemokine receptor 3)
- TRIL (TLR4 interactor with leucine rich repeats)
- CPE (carboxypeptidase E)
- CADM1 (cell adhesion molecule 1)
- TKTL1 (transketolase like 1)
- GSE1 (Gse1 coiled-coil protein)
- ZFPM2 (zinc finger protein, FOG family member 2)
- S100A8 (S100 calcium binding protein A8)
- KCNJ2 (potassium inwardly rectifying channel subfamily J member 2)
- GADD45B (growth arrest and DNA damage inducible beta)
- MPPED2 (metallophosphoesterase domain containing 2)
- CSF2RB (colony stimulating factor 2 receptor subunit beta)
- IL1R1 (interleukin 1 receptor type 1)
- ZDHHC11 (zDHHC palmitoyltransferase 11)
- SULF1 (sulfatase 1)
- EGFL6 (EGF like domain multiple 6)
- TP53 (tumor protein p53)
- PLVAP (plasmalemma vesicle associated protein)
- IGFBP2 (insulin like growth factor binding protein 2)
- TMEM259 (transmembrane protein 259)
- CA12 (carbonic anhydrase 12)
- LAMP3 (lysosome associated membrane protein 3)
- RARRES2 (retinoic acid receptor responder 2)
- NUPR1 (nuclear protein 1, transcriptional regulator)
- TTC39A (tetratricopeptide repeat domain 39A)
- KLHL41 (kelch like family member 41)
- CES2 (carboxylesterase 2)
- XIST (X inactive specific transcript)
- KRT8 (keratin 8)
- MMP12 (matrix metallopeptidase 12)
- PAPSS2 (3'-phosphoadenosine 5'-phosphosulfate synthase 2)
- SERPINB9 (serpin family B member 9)
- IDH2 (isocitrate dehydrogenase (NADP(+)) 2)
- HBB (hemoglobin subunit beta)
- RGCC (regulator of cell cycle)
- CLDN3 (claudin 3)
- TNFSF10 (TNF superfamily member 10)
- CXCL11 (C-X-C motif chemokine ligand 11)
- BTG2 (BTG anti-proliferation factor 2)
- ASPN (asporin)
- CD24 (CD24 molecule)
- MTSS1 (MTSS I-BAR domain containing 1)
- IL32 (interleukin 32)
- APOBEC3G (apolipoprotein B mRNA editing enzyme catalytic subunit 3G)
- MXRA5 (matrix remodeling associated 5)
- BMP7 (bone morphogenetic protein 7)
- ICAM1 (intercellular adhesion molecule 1)
- CHODL (chondrolectin)
- NID2 (nidogen 2)
- HPGD (15-hydroxyprostaglandin dehydrogenase)
- FOXF1 (forkhead box F1)
- HLA-DQA1 (major histocompatibility complex, class II, DQ alpha 1)
- SCNN1A (sodium channel epithelial 1 subunit alpha)
- MAOA (monoamine oxidase A)
- IGFBP5 (insulin like growth factor binding protein 5)
- CASP1 (caspase 1)
- PTP4A3 (protein tyrosine phosphatase 4A3)
- LRRC17 (leucine rich repeat containing 17)
- ENTPD1 (ectonucleoside triphosphate diphosphohydrolase 1)
- FHL1 (four and a half LIM domains 1)
- FBLN1 (fibulin 1)
- ROBO1 (roundabout guidance receptor 1)
- COL3A1 (collagen type III alpha 1 chain)
- NPR3 (natriuretic peptide receptor 3)
- LTBP1 (latent transforming growth factor beta binding protein 1)
- NEB (nebulin)
- ALOX5 (arachidonate 5-lipoxygenase)
- EDNRA (endothelin receptor type A)
- BMP4 (bone morphogenetic protein 4)
- CCL2 (C-C motif chemokine ligand 2)
- TTN (titin)
- MB (myoglobin)
- ASS1 (argininosuccinate synthase 1)
- CKB (creatine kinase B)
- LMO3 (LIM domain only 3)
- PTN (pleiotrophin)
- SPINT2 (serine peptidase inhibitor, Kunitz type 2)
- FBN2 (fibrillin 2)
- TGFB3 (transforming growth factor beta 3)
- HSD17B6 (hydroxysteroid 17-beta dehydrogenase 6)
- COLEC12 (collectin subfamily member 12)
- RCAN2 (regulator of calcineurin 2)
- SLC12A8 (solute carrier family 12 member 8)
- GBP1 (guanylate binding protein 1)
- HOPX (HOP homeobox)
- C1QA (complement C1q A chain)
- COXFA4L2 (cytochrome c oxidase hypoxia associated subunit FA4L2)
- NLRP2 (NLR family pyrin domain containing 2)
- 1060P11.3
- EXPH5 (exophilin 5)
- DCN (decorin)
- CKM (creatine kinase, M-type)
- SPON1 (spondin 1)
- ALDH3A2 (aldehyde dehydrogenase 3 family member A2)
- ME1 (malic enzyme 1)
- HILPDA (hypoxia inducible lipid droplet associated)
- FRY (FRY microtubule binding protein)
- CILP (cartilage intermediate layer protein)
- MTMR11 (myotubularin related protein 11)
- PBX3 (PBX homeobox 3)
- PLOD2 (procollagen-lysine,2-oxoglutarate 5-dioxygenase 2)
- AEBP1 (AE binding protein 1)
- CXCL10 (C-X-C motif chemokine ligand 10)
- CCL4 (C-C motif chemokine ligand 4)
- PCP4 (Purkinje cell protein 4)
- NBL1 (NBL1, DAN family BMP antagonist)
- GJA1 (gap junction protein alpha 1)
- FXYD6 (FXYD domain containing ion transport regulator 6)
- TCF21 (transcription factor 21)

Decreased expression (89):
ACTN1 AQP3 ARHGEF2 BICD2 CBFB CCNA2 CCNB2 CCNF CDH19 CDH2 CEBPB CHD1 CNOT7 CXCL12 DDIT4 DDX21 DKK1 DNAJB1 DUSP4 DUSP6 DUSP7 EDNRB ERBB3 FGF13 FOSL1
FSCN1 GABRP HAT1 HOXC6 HSPA8 IER3 IGF1R IRS2 ITGA6 ITPRID2 JMJD6 KIF14 KIF23 KLF4 KRT10 KRT14 KRT17 LDLR MAT2A MIA MKI67 MOK NET1 NME4 NR2F2
NRIP1 NUP98 PARP2 PDCD2 PHLDA1 PLK1 POLG2 PPP2R2A PRKCA PROM1 PTP4A2 PTPN12 QKI RBMS1 RND3 RPS11 S100B SFRP1 SLC20A1 SLC6A14 SMNDC1 SOX10 SOX9 SPC25 SPRY2
SUMO3 TBL1XR1 TCN1 TGFBR2 TIPARP TLE1 TMEM47 TNC TSC22D2 TUBA4A TXLNA UBE2C WIPF2 YWHAB
